MAX (DataSet_03_158)
Homo sapiens, KnockTF

Method: differential expression after knockdown or knockout of a transcription factor or cofactor; direction is not given

Most changed genes, in the source's order (500):
IFI6, ASCL1, NFKBIZ, PCP4, FOXA1, SLC39A7, CLIC3, SGO2, NELL2, TMEM192, AGR3, FICD, PSENEN, MALAT1, APOD, SCUBE2, ANKRD36B, LOC100272216, STT3A, PTBP2, TPRA1, IGFBP3, LOC100190986, NR1D2, WIPI1,
CHAC1, PLEC, BST2, PPP4C, ID1, CRISPLD1, SLC7A11, SPDYE2, NPY5R, STRADB, FOXO4, RNF166, RBMXL1, POLR1G, MLLT11, SRSF6, CAP2, IFI44L, ENC1, ERC2, IGF1R, MAD2L2, RRS1, PLVAP, HES4,
CTF1, ADCY8, IFI27, TFF3, ENO2, ATRX, SCG2, NDRG4, IGSF1, ZNF480, WASHC4, C6orf141, ZNF566, SLC22A4, GEM, BRCA2, MAX, PSAT1, SOX11, PGBD1, HMCN1, BAX, BBX, ADAM2, ABCG2,
KHDC1, PUS7, HPDL, UHMK1, SERPINA5, NUMB, RAMP3, SRRM2, SELENOO, C9orf78, ZBTB41, BCL7C, KIF18A, TGIF2, AKR1C3, FGF13, BSG, RPPH1, RBM39, PCDH8, CD14, REM1, TXNIP, SLC16A9, RAI14,
MED1, SLIRP-OT1, RBBP5, GDAP1, AMPD3, NRIP1, CAV1, BBS12, SACM1L, PCK2, H2BC4, RND1, BLNK, DNAJC14, NUDT13, HSPBAP1, ATOH1, ARPC4, UBE2S, RPS6KC1, UBN1, TMEM268, THUMPD1, THOC6, NDP,
HDX, GEMIN5, SET, DPM2, ZNF560, METTL1, GPR137C, AKT1S1, SERTAD3, CASP6, KRT6A, OSR2, TPD52L2, ID2, FNDC11, FLRT3, SNRNP40, LINC01551, DNAJC1, RNF43, TCN1, ESF1, C3orf22, PUSL1, PRPF38B,
GPR158, PTER, APCDD1, LAMB1, RHOU, LACTB, PRDX5, SPIN1, LRRC45, BYSL, BANF1, TG, SGCA, EIF5A, STC2, CHIC2, FAM43B, CHD1, GAS2L3, CALCR, ZNF652, SELENOM, COL21A1, LYSMD2, GNB2,
ERBB2, TMEM191A, MAGEA11, TOP3B, C17orf67, LDHC, IQCC, ACSL5, TMEM45A, BIK, SNPH, MAK16, GNE, ACTA1, MYEOV, ALDH6A1, PRRG1, UBE2Z, GATC, RSBN1, AGPAT2, SULF1, PPIB, PLP2, RFK,
SNX16, ZP2, OSBPL8, MCOLN2, SPRY4, TSPOAP1, DPH2, ASPM, RASEF, MORF4L2, PRR7, CLPTM1, TOX2, HOXA1, ZBTB6, MGP, FBXW8, TPR, S100A2, CENPB, SLC17A5, NRN1, H2AC17, BRD2, GPX3,
PRR11, UBE2M, SALL4, CDCA7L, ACSL1, LXN, NPY1R, TMEM132C, ZBTB43, CA2, CYP11B2, PKN2, NIPBL, TLR5, AP3D1, FABP2, NRBP1, IPO4, SDHAF4, MFHAS1, BZW2, CRY1, LRFN2, PMS2P2, KDM1B,
PKD2, HMGN5, GPC2, SCIN, COX18, FUT1, NFXL1, HAPLN4, ERI3, MARCKS, TMEM160, HNRNPL, NECAP2, CYP4F11, ENTPD3, MUCL1, CHI3L2, PLBD1, GPRASP3, DNAJB6, UGT2B15, USP4, PRSS50, SUSD1, CDX2,
TMEM150C, PNOC, CD244, AP1S1, UBL3, ZNF354B, PELP1, PMAIP1, PLEKHO1, HHEX, TNFRSF13B, P3H4, LDLRAD3, WSB1, LGALS3BP, VSTM2L, PNPO, PLPP3, ASCL3, FRAT1, TLX1, TMEM154, PSD, MYO1E, FHL2,
ELAPOR1, RPP25, SHPRH, APLN, DDX55, UBE2E2, ADORA1, PNPT1, PIAS4, PPP1R12A, NME3, KBTBD4, REPIN1, KLHL13, PPIG, ZNF136, CLCN1, HIPK1, JUND, NEMP1, ABCG1, FGG, KICS2, HTRA1, MTMR2,
IFI44, NDUFAF4, FUS, NARS2, PKIB, NANP, CBX5, LGALS2, PPP1R3E, WNT2B, BACE2, MAGEA10, MYO5C, THBD, ARID2, RPS11, PIK3R1, PKIA, MYCT1, BCL2L12, PIGW, CCDC78, USP11, ZNF785, IGFL1,
TIFAB, ST6GALNAC6, FZD4, FNDC8, PGCKA1, SNAPC1, SASH1, CPB1, DNAAF8, RBM25, VPS13B, ADGRG3, SETD3, RASA2, DARS2, MYADM, DDX11, RPA1, TWNK, VAV3, DONSON, GUK1, RCN1, YPEL3, GCNA,
TMEM40, GRB7, COL3A1, ZNF613, RBM14, EFEMP1, CTDSP2, CTSD, EVL, RAI2, RNF149, ARHGEF1, USP1, NLRP4, SARS1, ANKRD34A, CNTD1, PRPF6, SCT, ZNF571, MSLN, GHR, SETD1A, PDSS2, PRRT3,
CKS2, RBM24, HLA-B, KRT83, SLC37A3, FAM3D, CFAP20, SETBP1, CST1, BCL2, STON1, DBIL5P, DNAJC3, CENPE, PNRC2, ME2, IFT70B, GPR87, ITM2A, ANKRD13D, LAMP3, CYBA, ZNF641, TAAR8, FAM167B,
CNNM3, PCBP4, SCO1, NACC2, ABR, ZNF696, P2RX5, SMC5, DNAJB9, KLHL4, HCG26, NUS1, CS, GPR37, CRISP3, FXYD4, C20orf141, CYP1A1, BFSP2, ALAS1, ABCA17P, PPRC1, ANKRA2, VLDLR, GTF2F1,
GPAT3, DNAJC22, CEBPG, MARK2, CPEB4, HOMER1, PLA1A, ELOVL2, RPAP1, C11orf86, NR2F2, TUBA8, DNAL4, DDX60L, BEX2, DALRD3, PHGR1, PLPPR3, RANGAP1, PSMC3, ATP2A3, CA11, BAD, CRIP2, SPPL2A,
TRAM2, SUPV3L1, RAC3, TMEM17, JAKMIP3, MIX23, FKBP6, LIN52, GOT2, NAPA, TARS1, LYPD5, BCAS1, ZNF148, REN, CYB561, LINC02901, RLN2, FHL1, CD151, MID1IP1, CCDC126, TRPS1, YTHDF1, RFPL2
